Modules of co-essential genes from genome-wide CRISPR screens of cancer cell lines (Wainberg and others, 2021)
Organism: Homo sapiens

Module 40 (enriched for receptor ligand activity): ABCB1, ABHD11, ACTL6B, ADAM22, AGBL3, AGFG2, ALKBH4, ANKIB1, ANKRD7, AP1S1, AP4M1, ARF5, ARMC10, ARPC1A, ARPC1B, ASL, ASZ1, ATP6V0A4, ATXN7L1, AZGP1, BAZ1B, BHLHA15, C7orf43, C7orf61, C7orf63, CACNA2D1, CALD1, CALN1, CCDC132, CCDC136, CCDC146, CCL24, CCL26, CD36, CDHR3, CLDN15, CLDN3, CLDN4, CLIP2, CNPY4, CPA1, CPED1, CUX1, CYP3A4, CYP3A43, CYP3A5, CYP3A7, CYP51A1, DLX5, DLX6, DNAJB9, DNAJC30, ELN, EPO, ERV3-1, ERVW-1, FAM185A, FAM200A, FAM71F2, FBXO24, FGL2, FKBP6, FLNC, FSCN3, FZD1, FZD9, GAL3ST4, GATAD1, GATS, GATSL2, GIGYF1, GJC3, GNAI1, GNAT3, GPC2, GRM3, GRM8, GSAP, GTF2IRD1, GTF2IRD2, GUSB, HBP1, HEPACAM2, HGF, HIP1, HYAL4, IFRD1, IFT22, IMMP2L, IRF5, KCND2, KCTD7, KIAA1324L, KPNA7, LAMB1, LAMB4, LAT2, LIMK1, LMTK2, LRCH4, LRRC17, LRRD1, LRRN3, LRWD1, MAGI2, MBLAC1, METTL2B, MLXIPL, MOGAT3, MOSPD3, MUC12, NAT16, NCF1, NPTX2, NSUN5, NUPR1L, NYAP1, OCM2, OR2AE1, ORAI2, PAX4, PCLO, PCOLCE, PEG10, PHTF2, PIK3CG, PILRA, PILRB, PLOD3, PMS2, PNPLA8, POM121, POM121C, PON1, PON2, PON3, POR, PPP1R3A, PRRT4, PVRIG, RASA4, RASA4B, RELN, RNF148, RSBN1L, SAMD9, SAMD9L, SAP25, SEMA3E, SERPINE1, SLC12A9, SLC26A4, SLC26A5, SMKR1, SPDYE1, SPDYE2, SRI, SRPK2, SSC4D, STAG3, STX1A, SYPL1, TBL2, TECPR1, TFPI2, TFR2, THAP5, TMEM130, TMEM243, TMEM248, TPST1, TRIM50, TRIM56, TRIM73, TRIM74, TSC22D4, TYW1, TYW1B, UFSP1, UPK3B, UPK3BL, VGF, VKORC1L1, VPS37D, WBSCR16, WBSCR17, WBSCR28, WEE2, WNT2, YWHAG, ZCWPW1, ZKSCAN1, ZKSCAN5, ZNF138, ZNF273, ZNF277, ZNF3, ZNF394, ZNF479, ZNF655, ZNF679, ZNF727P, ZNF736, ZNF789, ZNF804B, ZNF92, ZP3, ZSCAN21, ZSCAN25
Module 41 (enriched for cellular response to cytokine stimulus): ACOXL, ACTR1B, ADRA2B, AFF3, AMER3, ANKRD23, ANKRD39, ARHGAP15, ARID5A, ASTL, BCL2L11, BIN1, C1QL2, C2orf15, C2orf49, CACNB4, CCDC138, CCDC74B, CCNT2, CFC1, CFC1B, CHCHD5, CHST10, CKAP2L, CNGA3, CNNM4, CNTNAP5, CREG2, CXCR4, CYP27C1, DAPL1, DBI, DCAF17, EN1, FAHD2A, FAM168B, FAM178B, FAP, FBLN7, G6PC2, GCA, GLI2, GPAT2, GPR148, GPR45, GYPC, HNMT, IL18RAP, IL1F10, IL1RL1, IL1RL2, IL1RN, IL36B, IL36G, IL37, INPP4A, ITGB6, ITPRIPL1, KCNIP3, KIAA1211L, LCT, LMAN2L, LYG1, LYG2, LYPD1, MAP3K19, MARCO, MFSD9, MGAT4A, MITD1, MRPL30, MYO7B, MZT2A, NCK2, NCKAP5, NMI, NMS, NPHP1, NXPH2, PLEKHB2, POTEI, POU3F3, PROC, PROM2, PSD4, PTPN18, PTPN4, R3HDM1, RAB6C, RABL2A, RALB, RAPGEF4, RFX8, RNF149, SCN1A, SCTR, SEMA4C, SLC35F5, SLC38A11, SLC9A2, ST6GAL2, SULT1C2, SULT1C4, TANK, TBC1D8, TEKT4, TMEM177, TMEM182, TMEM185B, TMEM87B, TNFAIP6, TRIM43, TSGA10, TTL, TXNDC9, UPP2, VWA3B, ZC3H6, ZNF2, ZNF514, ZRANB3
Module 42: ABCB4, BACH2, CHRM3, CLCN2, GM2A, NCALD, PRDM2
Module 43: ABCC1, INHBB, KANSL1L, MS4A2, PDCD1LG2, RBM7
Module 44 (enriched for glutathione metabolic process): ABCC10, ANKRD66, APOBEC2, ARMC12, BAG2, BMP5, C2, C6orf132, C6orf141, C6orf222, C6orf226, CAPN11, CLIC5, CLPSL2, CNPY3, CPNE5, CRIP3, CRISP1, CRISP2, CUL7, CUL9, CYP39A1, DAAM2, DEFB113, DEFB114, DLK2, EFHC1, ENPP4, ETV7, FBXO9, FRS3, GCM1, GFRAL, GLYATL3, GNMT, GPR110, GPR116, GSTA1, GSTA3, GSTA4, GUCA1A, HCRTR2, ICK, IL17A, IL17F, KLC4, KLHL31, LRFN2, LRRC1, LRRC73, MAPK13, MDGA1, MEP1A, MLIP, MUT, NCR2, NUDT3, OARD1, OPN5, PAQR8, PGC, PKHD1, PLA2G7, PNPLA1, POLH, PPP2R5D, PRICKLE4, PRPH2, PTCHD4, PTK7, RAB23, RHAG, RSPH9, SLC22A7, SLC25A27, SLC29A1, SPATS1, TBC1D22B, TDRD6, TFAP2D, TFEB, TINAG, TJAP1, TMEM14A, TMEM217, TMEM63B, TNFRSF21, TOMM6, TSPO2, TTBK1, UBR2, UNC5CL, USP49, VEGFA, YIPF3, ZNF318, ZNF451
Module 45 (enriched for cellular response to copper ion): ABCC11, ABCC12, ACD, ADAMTS18, ADAT1, AGRP, ARL2BP, B3GNT9, BBS2, BCO1, BEAN1, C16orf70, C16orf78, C16orf86, C16orf87, C16orf97, CA7, CALB2, CAPNS2, CBLN1, CCDC102A, CCDC113, CCDC135, CCL17, CCL22, CDH11, CDH13, CDH16, CDH3, CDH5, CDYL2, CES1, CES2, CES3, CES4A, CES5A, CETP, CHD9, CHST4, CHST5, CHST6, CKLF, CLEC18A, CLEC18B, CLEC18C, CMTM1, CMTM2, CMTM3, CMTM4, CNGB1, COQ9, CPNE2, CTRB1, CTRB2, CX3CL1, DOK4, DPEP2, DPEP3, DUS2, E2F4, ENKD1, ESRP2, EXOC3L1, FAM192A, FAM65A, FBXL8, FHOD1, GFOD2, GLG1, GPR114, GPR56, GPR97, GPT2, HAS3, HP, HSD11B2, HSF4, HYDIN, IL34, IRX3, IRX5, IRX6, ITFG1, KCNG4, KCTD19, KIAA0513, KIAA0895L, KIFC3, LCAT, LDHD, LONP2, LPCAT2, LRRC29, LRRC36, MARVELD3, MLKL, MMP15, MMP2, MT1A, MT1B, MT1F, MT1G, MT1H, MT1X, MT2A, MT3, MT4, MTSS1L, NDRG4, NETO2, NFATC3, NLRC5, NOD2, NOL3, NRN1L, NUDT7, OGFOD1, PARD6A, PDF, PDP2, PDPR, PDXDC1, PHKB, PHLPP2, PLA2G15, PLEKHG4, PLLP, PMFBP1, PRSS54, PSKH1, PSMB10, RANBP10, RBL2, RLTPR, RRAD, RSPRY1, SALL1, SHCBP1, SLC12A3, SLC12A4, SLC38A7, SLC6A2, SLC7A6, SLC9A5, SMPD3, SNX20, ST3GAL2, TAT, TEPP, TERF2IP, TK2, TMED6, TPPP3, TRADD, TSNAXIP1, USB1, WWOX, WWP2, ZDHHC1, ZFHX3, ZFP90, ZNF19, ZNF23, ZNF319, ZNF423, ZNF821
Module 46 (enriched for sterol metabolic process): ABCC2, ACSM6, ACTA2, ADIRF, ADRA2A, ADRB1, AFAP1L2, ANKRD1, ANKRD2, ANKRD22, ANXA11, ANXA7, ARHGAP19, ARL3, AS3MT, AVPI1, BAG3, BLNK, BLOC1S2, BTRC, C10orf12, C10orf62, C10orf95, C10orf99, CACUL1, CALHM2, CALHM3, CASP7, CC2D2B, CCDC172, CCNJ, CDHR1, CFAP43, CH25H, CNNM1, CNNM2, COL13A1, CUEDC2, CUTC, CYP17A1, CYP26A1, CYP26C1, CYP2C19, CYP2C8, CYP2C9, DNMBP, DNTT, DPCD, DYDC1, DYDC2, ELOVL3, ENTPD1, ENTPD7, ERLIN1, EXOC6, FAS, FBXL15, FFAR4, FGF8, GFRA1, GOLGA7B, GSTO2, HABP2, HECTD2, HIF1AN, HOGA1, HPS6, HSPA12A, IDE, IFIT1, IFIT1B, IFIT2, IFIT5, ITPRIP, KAZALD1, KCNIP2, KCNK18, KIAA1598, LCOR, LIPA, LIPF, LIPJ, LIPK, LIPM, LIPN, LOXL4, LRIT1, LRRTM3, MAT1A, MINPP1, MMRN2, MORN4, NEURL1, NKX2-3, NRAP, NT5C2, NUTM2A, OPALIN, OPN4, PALD1, PANK1, PAPSS2, PAX2, PCGF6, PDLIM1, PDZD7, PI4K2A, PITX3, PKD2L1, POLL, PPIF, PPP3CB, PSD, PYROXD2, R3HCC1L, RBM20, RBP4, RNLS, RTKN2, SAMD8, SEMA4G, SFRP5, SFTPA2, SFXN2, SFXN3, SH3PXD2A, SLC16A12, SLC18A2, SLIT1, SLK, SORBS1, SORCS1, SRGN, STAMBPL1, SUFU, SYNPO2L, TBC1D12, TCTN3, TDRD1, TECTB, TET1, TLL2, TLX1, TMEM180, TMEM254, VTI1A, XPNPEP1, ZFYVE27
Module 47 (enriched for hydrogen peroxide catabolic process): ABCC3, ACSF2, ADAM11, ANKFN1, BCAS3, C17orf67, CA10, CACNA1G, CALCOCO2, CHAD, COIL, CUEDC1, EFCAB3, EPX, GDPD1, HOXB1, HOXB9, KIF2B, LIMD2, LPO, LRRC46, MBTD1, MKS1, MPO, MTMR4, MYCBPAP, NGFR, NME1, NME2, NXPH3, OR4D1, OR4D2, OSBPL7, PCTP, PDK2, PLEKHM1, PNPO, PPM1E, PRAC1, PRR15L, RNFT1, RSAD1, SAMD14, SCPEP1, SCRN2, SEPT4, SGCA, SKAP1, SNX11, SP6, SPAG9, TBKBP1, TBX21, TEX2, WFIKKN2, YPEL2, ZNF652
Module 48 (enriched for structural constituent of nuclear pore): ABCC4, ETV6, GRAMD4, POM121L2, PRR4, SLC13A4
Module 49 (enriched for regulation of microtubule cytoskeleton organization): ABCC5, ARL6IP1, CDK2AP2, EXO1, KIAA0513, TM4SF19
Module 50 (enriched for response to wounding): ABCC8, ABTB2, ACCS, ACCSL, AGBL2, ALKBH3, ALX4, ANO3, ARFGAP2, ARHGAP1, ATG13, BDNF, C11orf49, C11orf58, C1QTNF4, CALCB, CAT, CCDC34, CD82, CHRM4, CHST1, COMMD9, CREB3L1, CRY2, DDB2, DGKZ, EHF, ELF5, F2, FBXO3, FJX1, FNBP4, GALNT18, GYLTL1B, HARBI1, HPX, INSC, KBTBD4, KCNA4, KCNC1, KCNJ11, LDLRAD3, LIN7C, LRP4, LRRC4C, MADD, MAPK8IP1, MDK, MRGPRX1, MRGPRX3, MYBPC3, NDUFS3, OR4B1, OR4C12, OR4C13, OR4C3, OR4X1, OR4X2, OTOG, PACSIN3, PAMR1, PAX6, PDHX, PHF21A, PLEKHA7, PRDM11, PRR5L, PTH, PTPRJ, QSER1, RAG1, RAPSN, SLC1A2, SLC39A13, SLC6A5, SPI1, SYT13, TCP11L1, TP53I11, TRAF6, TSPAN18, TTC17, USH1C, ZNF408
Module 51 (enriched for bile acid and bile salt transport): ABCC9, ACRBP, AEBP2, AK4, ALG10, AMN1, ARNTL2, BCAT1, BCL2L14, BHLHE41, BICD1, C12orf60, C12orf71, C12orf77, C2CD5, C3AR1, CAPRIN2, CAPZA3, CASC1, CDKN1B, CLEC6A, DENND5B, ERGIC2, ETNK1, FAM60A, FAR2, GPR162, GPR19, GPRC5D, GRIN2B, GYS2, H3F3C, HIST4H4, IAPP, IL17RE, IPO8, ITPR2, KCNJ8, KIAA1551, KLHL3, KLHL42, KLRC1, KLRG1, KRAS, LMNTD1, LMO3, LRMP, MANSC1, MANSC4, METTL20, MFAP5, MGST1, PDE3A, PDE6H, PIANP, PIK3C2G, PKP2, PLCZ1, PLEKHA5, PPFIBP1, PRB4, PTHLH, RASSF8, RECQL, REP15, RERG, SLCO1A2, SLCO1B1, SLCO1B3, SLCO1C1, SOX5, SPX, SSPN, ST8SIA1, STK38L, SYT10, TDG, TM7SF3, TMTC1, TSPAN11, VAMP1, YBX3
Module 52 (enriched for regulation of transcription by RNA polymerase II): ANKLE1, ARRDC2, B3GNT3, C19orf44, C19orf60, CC2D1A, CERS1, CIB3, CILP2, CLEC17A, CRLF1, CRTC1, DNASE2, EPS15L1, FCHO1, GATAD2A, GDF1, GMIP, HAPLN4, HOMER3, IFI30, IL12RB1, INSL3, ISYNA1, JAK3, JUND, KIAA1683, KXD1, MAST3, MEF2B, MEF2BNB, NCAN, NDUFA13, NR2F6, OCEL1, OR7C2, PBX4, PDE4C, PGPEP1, PLVAP, RAB3A, RFXANK, SLC25A42, SLC5A5, SSBP4, SUGP2, TM6SF2, TMEM161A, TMEM221, TMEM38A, TSSK6, UNC13A, YJEFN3, ZNF101, ZNF14, ZNF253, ZNF43, ZNF430, ZNF486, ZNF492, ZNF493, ZNF675, ZNF682, ZNF714, ZNF737, ZNF85, ZNF91, ZNF98
Module 53 (enriched for glutathione metabolic process): ADAM30, ADORA3, AGL, AKNAD1, AKR7A3, ALX3, AMIGO1, AMPD1, AMPD2, AMY1A, AMY2A, AMY2B, AP4B1, ATXN7L2, BCL2L15, BTBD8, C1orf137, C1orf162, C1orf194, CAPZA1, CASQ2, CD101, CD2, CD53, CD58, CDC14A, CELSR2, CHI3L2, CHIA, COL24A1, CSF1, CYB561D1, DBT, DENND2C, DENND2D, DRAM2, EPS8L3, EVI5, EXTL2, FAM102B, FAM19A3, FAM212B, FAM46C, FAM69A, FCGR1B, FNDC7, FRRS1, GBP1, GBP3, GBP5, GNAI3, GNAT2, GPR61, GPSM2, GSTM2, GSTM3, GSTM4, GSTM5, HAO2, HENMT1, HIPK1, HMGCS2, HSD3B1, HSD3B2, KCNA10, KCNA2, KCNA3, KCNC4, KCND3, LAMTOR5, LRIF1, LRIG2, LRRC39, MAB21L3, MAGI3, MOV10, MYBPHL, NBPF6, NGF, NOTCH2, NRBF2, NTNG1, OLFML3, OVGP1, PALMD, PHGDH, PHTF1, PIFO, PNRC2, PPM1J, PROK1, PSRC1, PTGFRN, PTPN22, RAP1A, REG4, RHOC, RSBN1, RTCA, RWDD3, S1PR1, SIKE1, SLC16A4, SLC22A15, SLC25A24, SLC44A3, SLC6A17, SNX7, SORT1, SPAG17, ST7L, SYCP1, SYPL2, SYT6, TBX15, TMEM167B, TRIM45, TSHB, TSPAN2, UBL4B, VANGL1, VAV3, VCAM1, VTCN1, WDR47, WDR63, WNT2B, ZNF697
Module 54 (enriched for tricarboxylic acid cycle): ADSL, ADSS, AHCY, ALAS1, AMD1, ATIC, BCS1L, CAD, CTPS1, DHFR, DHFRL1, DHODH, DLD, DLST, DTYMK, FH, FPGS, GART, GCLC, GFPT1, GMPS, GNPNAT1, IMPDH2, IPPK, LIAS, LIPT1, MPI, MTHFD1, MTR, NAMPT, NMNAT1, OGDH, PAICS, PFAS, PGD, PGM3, PPAT, PPCDC, PPCS, RFK, RPE, RPIA, SDHA, SDHB, SDHC, SDHD, SLC4A7, TFRC, TKT, TPK1, TRPM7, TYMS, UGP2, UMPS, UXS1, YRDC
Module 55 (enriched for proteasome core complex): ABCE1, ANKLE2, ATP6V0C, CCT3, CDC27, CDC45, CHEK1, CNIH4, COPA, COPB1, COPB2, CPSF3L, CSE1L, CWC22, EFTUD2, EIF2S1, EIF4A3, ETF1, FAM25G, HNRNPK, HSPA5, HSPA9, HSPE1, IK, ISY1, JAZF1, KIF11, KPNB1, NBEAL1, NEDD1, NEDD8, NHP2L1, NSF, NUDT21, NUTF2, PHF5A, PLK1, POLE, POLR2A, POLR2E, POLR2L, POLR3A, PRELID1, PRPF38A, PSMA1, PSMA2, PSMA3, PSMA4, PSMA5, PSMA6, PSMB3, PSMB4, PSMC1, PSMD14, PSMD2, PSMD7, RAN, RNGTT, RPL11, RPL17, RPL18A, RPL23A, RPL37, RPL4, RPS13, RRM1, RRM2, SARS, SF1, SF3A1, SF3B1, SF3B3, SF3B4, SFPQ, SLU7, SMU1, SNRNP200, SNRPA1, SNRPB, SNRPD1, SNRPF, SNRPG, SNW1, SRP54, SRSF3, ST20, SUPT16H, TRAPPC8, TSPYL5, U2AF2, UBL5, VCP, XAB2, YARS, ZNF830
Module 56 (enriched for structural constituent of eye lens): ADORA2A, ADRBK2, AIFM3, ANKRD54, APOBEC3A, APOBEC3C, APOBEC3D, APOBEC3F, APOBEC3G, APOBEC3H, APOL1, APOL2, APOL3, APOL5, APOL6, ARVCF, ASPHD2, BAIAP2L2, BCL2L13, BCR, BID, BPIFC, C1QTNF6, C22orf15, C22orf23, C22orf24, C22orf29, C22orf31, C22orf39, CABP7, CACNA1I, CACNG2, CBX6, CBX7, CBY1, CCDC116, CCDC157, CCT8L2, CECR1, CECR5, CECR6, CHADL, CHCHD10, CLDN5, CLTCL1, COMT, CRYBA4, CRYBB1, CRYBB2, CRYBB3, CSF2RB, CYTH4, DDTL, DERL3, DGCR2, DGCR6, DGCR6L, DGCR8, DMC1, DRG1, DRICH1, E2F6, ELFN2, EMID1, FOXRED2, GAB4, GAL3ST1, GALR3, GATSL3, GGA1, GGT1, GGTLC2, GNAZ, GP1BB, GRAP2, GSC2, GSTT2, GSTT2B, GUCD1, HIC2, HMGXB4, HMOX1, HORMAD2, HPS1, HPS4, IFT27, IGLL1, IGLL5, IL17RA, IL2RB, ISX, JOSD1, KCTD17, KDELR3, KIAA1671, KLHL22, KREMEN1, L3MBTL2, LGALS2, LIF, LIMK2, LRRC75B, LZTR1, MAFF, MB, MCHR1, MFNG, MGAT3, MICAL3, MICALL1, MIF, MKL1, MMP11, MORC2, MPPE1, MPST, MTFP1, NCF4, NIPSNAP1, NPTXR, OSBP2, OSM, P2RX6, PICK1, PIK3IP1, PISD, PIWIL3, PLA2G3, PLA2G6, PRAME, PRODH, PVALB, RAB36, RAC2, RASD2, RASL10A, RFPL1, RFPL2, RFPL3, RGL4, RHBDD3, RIMBP3, RIMBP3B, RNF185, RNF215, RTDR1, RTN4R, SCARF2, SDF2L1, SEC14L2, SEC14L3, SEC14L4, SEC14L6, SELM, SEPT5, SERHL2, SERPIND1, SEZ6L, SGSM1, SGSM3, SH3BP1, SLC16A8, SLC25A17, SLC25A18, SLC2A11, SLC5A1, SLC7A4, SMTN, SNAP29, SSTR3, SUN2, SUSD2, SYN3, SYNGR1, TANGO2, TBC1D10A, TBX1, TCN2, TEX33, THAP7, TIMP3, TMEM184B, TMEM211, TMPRSS6, TNRC6B, TOP3B, TPST2, TRIOBP, TRMT2A, TSSK2, TST, TTC28, TUBA8, TXNRD2, UPB1, USP18, VPREB1, VPREB3, XKR3, YDJC, YPEL1, YWHAH, ZDHHC8, ZNF280A, ZNF280B, ZNF70, ZNF74, ZNRF3
Module 57 (enriched for DNA replication): ABCF3, C22orf24, CXCL12, MORC2, NFIA, NFIB, NFIC, NFIX, PTGES3
Module 58 (enriched for cytosolic large ribosomal subunit): ABCG1, ANAPC4, BUB3, CDCA8, CDK7, CHEK1, CNIH4, EIF2S1, ETF1, FAU, HSPA5, HSPE1, KIF11, KPNB1, MED30, NEDD1, NUS1, OR2A25, POLR2J, POLR2L, PSMA3, PSMB3, PSMD7, RAN, RNPC3, RPA2, RPL11, RPL12, RPL17, RPL21, RPL23, RPL37, RPL4, RPL9, RPLP0, RPLP2, RPS13, RPS20, RPS28, RRM1, RRM2, SARS, SFPQ, SNRNP200, SNRPA1, SNRPB, SPC24, TXNL4A
Module 59 (enriched for cholesterol efflux): ABCG4, ACAD8, ADAMTS15, ADAMTS8, APLP2, APOA1, ARHGAP32, B3GAT1, BACE1, BLID, C11orf45, C11orf88, CCDC153, CLDN25, DSCAML1, FOXR1, GLB1L3, GRIK4, IGSF9B, JAM3, KCNJ1, MFRP, MPZL3, NLRX1, NNMT, OAF, OR10G9, OR6X1, PANX3, PDZD3, SNX19, SPATA19, ST14, TECTA, THYN1, TMEM136, TRIM29, UBASH3B, UPK2, VPS26B
Module 60: ABCG5, AHSA2, ARHGAP25, ATP6V1E2, C2orf61, C2orf71, C2orf73, CCDC104, CCDC85A, CCDC88A, COX7A2L, DHX57, DOK1, DYNC2LI1, EML4, EML6, ERLEC1, FSHR, GALM, GNLY, GPR75, GTF2A1L, HAAO, HEATR5B, KCNG3, KIAA1841, LHCGR, LTBP1, M1AP, MCFD2, MSH2, MSH6, NRXN1, OTX1, OXER1, PKDCC, PLEKHH2, PPM1B, PUS10, SEMA4F, SIX3, SLC3A1, STON1, TEX261, TEX37, THUMPD2, TRABD2A, WDPCP, WDR54, ZFP36L2, ZNF512
Module 61: ABCG8, MYCL, SIRT7, SLC9A3R2, TEX43, TMEM174, ZNF165
Module 62 (enriched for positive regulation of cyclin-dependent protein serine/threonine kinase activity): ABHD1, AGBL5, ALK, ATRAID, C2orf16, C2orf70, CCDC121, CCDC88A, CLHC1, DHX57, DPYSL5, DTNB, FAM179A, FNDC4, GALM, GAREML, GCKR, HS1BP3, IFT172, ITGB1BP1, ITSN2, KHK, KRTCAP3, LBH, MAPRE3, MSH2, PLB1, RBKS, SLC30A3, SPDYA, THUMPD2, TMEM214, TRIM54, ZNF512
Module 63 (enriched for negative regulation of blood pressure): ABHD12, ACSS1, ADAM33, ADRA1D, ANKEF1, AP5S1, APMAP, AVP, BANF2, BFSP1, BMP2, C20orf141, C20orf194, C20orf26, C20orf78, CD93, CSRP2BP, CST1, CST11, CST2, CST3, CST4, CST5, CST7, CST8, CST9, CST9L, CSTL1, DDRGK1, DTD1, DZANK1, ENTPD6, FLRT3, FOXA2, GFRA4, GGTLC1, GPCPD1, GZF1, HAO1, HSPA12B, IDH3B, INSM1, ITPA, KIF16B, LZTS3, MACROD2, MAVS, MGME1, MKKS, NANP, NAPB, NINL, NKX2-2, NKX2-4, OTOR, OVOL2, OXT, PAK7, PAX1, PCED1A, PCSK2, PLCB1, PLCB4, PRND, PROKR2, PTPRA, PYGB, RALGAPA2, RASSF2, RBBP9, RIN2, RRBP1, SCP2D1, SEL1L2, SIGLEC1, SLC23A2, SLC24A3, SLX4IP, SMOX, SNAP25, SNX5, SPEF1, SPTLC3, SSTR4, SYNDIG1, TGM3, THBD, TMEM239, TRMT6, ZNF133, ZNF337
Module 64 (enriched for establishment or maintenance of cell polarity): ABCD4, ABHD12B, ACOT6, ALDH6A1, ARG2, ATL1, C14orf1, C14orf105, C14orf182, C14orf183, CCDC176, CDKL1, CGRRF1, CHURC1, CIPC, DCAF5, DNAAF2, DNAL1, ESR2, FBXO34, GALNT16, GMFB, GNG2, GPR137C, HEATR4, JKAMP, KCNH5, KIAA0586, MAP3K9, MAPK1IP1L, NID2, NIN, NOXRED1, NPAS3, PCNX, PELI2, PLEK2, PLEKHD1, PLEKHH1, PRKCH, PROX2, PTGDR, PTGER2, PYGL, RGS6, RHOJ, RHOQ, SGPP1, SLC10A1, SOS2, SPTB, SYNDIG1L, SYNE2, TBPL2, TMEM229B, VCPKMT, VRTN, ZBTB25, ZFYVE1, ZNF410
Module 65 (enriched for protein N-linked glycosylation via asparagine): ATP2C1, CCDC134, CNPY2, CPD, DNAJB11, FURIN, HSP90B1, IGF1R, INSR, IRS1, IRS2, KBTBD2, MET, OST4, OSTC, PTEN, SEC62, SEC63, STT3A, VAPA
Module 66 (enriched for actin monomer binding): ABHD14A, ABHD6, CADM2, CCDC66, CGGBP1, CHMP2B, CISH, DNAH1, EIF4E3, EOGT, EPHA3, FOXP1, FRMD4B, GLYCTK, GPR27, GXYLT2, HTR1F, IQCF1, ITIH3, KCTD6, KLHDC8B, LMOD3, MYL3, NT5DC2, PHF7, POU1F1, ROBO1, SNTN, SYNPR, TLR9, TMEM110, TMF1, TNNC1, UBA7, VGLL3, ZNF654
Module 67 (enriched for chemokine-mediated signaling pathway): ABHD14A, ABHD14B, ABHD6, ACKR2, ACOX2, ACY1, ALS2CL, AMIGO3, AMT, ANO10, APEH, APPL1, BSN, C3orf18, C3orf62, C3orf84, CACNA1D, CACNA2D2, CAMKV, CAMP, CCDC71, CCK, CCR2, CCR3, CCR5, CCR8, CCR9, CCRL2, CDC25A, CDHR4, CELSR3, CHDH, CISH, CLEC3B, COL7A1, CTDSPL, CXCR6, CYB561D2, CYP8B1, DAG1, DALRD3, DCLK3, DLEC1, DNAH1, DNASE1L3, DOCK3, DUSP7, EIF1B, EIF4E3, EOGT, EOMES, ERC2, EXOG, FAM107A, FAM198A, FAM19A4, FAM208A, FAM212A, FAM3D, FBXW12, FEZF2, FLNB, FRMD4B, FYCO1, GLT8D1, GLYCTK, GNAT1, GPX1, GRM2, HACL1, HHATL, HYAL1, HYAL3, IFRD2, IL17RB, IQCF1, IQCF2, IQCF3, IQCF5, IQCF6, ITIH1, ITIH3, ITIH4, KCTD6, KIF9, KLHDC8B, KLHL18, KLHL40, KRBOX1, LAMB2, LMOD3, LRRC2, LRTM1, LSMEM2, LTF, LZTFL1, MAGI1, MAPKAPK3, MON1A, MST1R, MUSTN1, MYL3, MYRIP, NAT6, NCKIPSD, NEK4, NISCH, NT5DC2, P4HTM, PARP3, PCBP4, PFKFB4, PHF7, PLCD1, PLXNB1, POMGNT2, PPM1M, PRKAR2A, PRSS46, PRSS50, PTH1R, RTP3, SCN10A, SCN11A, SEMA3G, SLC25A20, SLC26A6, SLC6A20, SNTN, SPATA12, SPINK8, STAB1, SYNPR, TCAIM, TGM4, TLR9, TMEM110, TMEM115, TMEM42, TMEM89, TMF1, TMIE, TNNC1, TOPAZ1, TRANK1, TUSC2, UBA7, USP19, VILL, VIPR1, WDR6, WNT5A, XCR1, ZBTB47, ZMYND10, ZNF197, ZNF35, ZNF502, ZNF589, ZNF621, ZNF662
Module 68 (enriched for CCR chemokine receptor binding): ABHD15, ADAP2, ALDOC, ANKRD13B, AP2B1, ARL5C, BLMH, C17orf50, C17orf75, C17orf78, C17orf96, CACNB1, CCL1, CCL13, CCL14, CCL2, CCL3L3, CCL4L2, CCL5, CCL7, CDK5R1, COPRS, CORO6, CRLF3, CRYBA1, DHRS11, DHRS13, EFCAB5, EVI2A, EVI2B, FAM222B, FBXO47, FLOT2, FNDC8, FOXN1, GAS2L2, GIT1, GOSR1, GSDMA, GSDMB, HEATR9, IFT20, KRTAP4-8, KSR1, LGALS9, LRRC37B, LYRM9, LYZL6, MIEN1, MLLT6, MMP28, MRM1, MYO18A, MYO19, MYO1D, NEK8, NEUROD2, NLK, NOS2, NUFIP2, OMG, PCGF2, PIGS, PIGW, PIPOX, PPP1R1B, PPY, PROCA1, RAB11FIP4, RAB34, RASL10B, RDM1, RHOT1, SDF2, SEBOX, SEZ6, SLC13A2, SLFN12, SLFN14, SLFN5, SPAG5, SSH2, TADA2A, TAF15, TAOK1, TBC1D29, TBC1D3B, TCAP, TEFM, TIAF1, TLCD1, TMEM132E, TMEM97, TMEM98, TMIGD1, TNFAIP1, TP53I13, TRAF4, TWF1, UNC119, UNC45B, VTN, WSB1, ZPBP2
Module 69 (enriched for transcriptional repressor activity, RNA polymerase II proximal promoter sequence-specific DNA binding): ABHD16B, APCDD1L, ATP9A, BCAS1, BCAS4, BIRC7, BMP7, C20orf195, C20orf197, CABLES2, CASS4, CBLN4, CDH4, CHRNA4, COL9A3, CTCFL, CTSZ, CYP24A1, EEF1A2, FAM209A, FAM209B, FAM65C, GATA5, GMEB2, GNAS, HRH3, KCNB1, LKAAEAR1, MTRNR2L3, MYT1, NFATC2, NKAIN4, NPBWR2, NPEPL1, OPRL1, OSBPL2, PCK1, PCMTD2, PHACTR3, PMEPA1, PPDPF, PPP1R3D, PTK6, RAB22A, RBBP8NL, RBM38, RGS19, SAMD10, SLC17A9, SLC2A4RG, SLCO4A1, SOX18, SS18L1, STMN3, STX16, SYCP2, TCEA2, TFAP2C, TPD52L2, TSHZ2, UCKL1, VAPB, ZGPAT, ZNF512B, ZNF831
Module 70 (enriched for ribonuclease activity): ABHD4, ADCY4, AJUBA, AKAP6, ANG, AP1G2, AP4S1, ARHGEF40, BCL2L2, BRMS1L, C14orf119, C14orf183, C14orf28, C14orf93, CBLN3, CDH24, CEBPE, CFL2, CHMP4A, CIDEB, CMA1, CMTM5, COCH, CPNE6, CTSG, DCAF11, DHRS1, DHRS2, DHRS4, DHRS4L2, DTD2, EDDM3A, EDDM3B, EFS, EMC9, FAM177A1, FITM1, GMPR2, GZMB, GZMH, HOMEZ, IL25, INSM2, IRF9, JPH4, KHNYN, KLHL28, KLHL33, LRRC16B, LTB4R, LTB4R2, MDP1, MMP14, MYH6, MYH7, NDRG2, NFATC4, NKX2-1, NOVA1, NPAS3, NRL, NYNRIN, OR10G2, OR10G3, OR11G2, OR11H1, OR11H12, OR11H4, OR11H6, OR4E2, OR4K13, OR4K14, OR4K17, OR4K2, OR4K5, OR4M1, OR4N5, OR5AU1, OR6S1, PARP2, PAX9, PCK2, PNP, PPP1R3E, PRKD1, PSMB11, PSME2, RAB2B, RBM23, REC8, REM2, RIPK3, RNASE1, RNASE10, RNASE11, RNASE12, RNASE13, RNASE3, RNASE4, RNASE6, RNASE7, RNASE8, RNASE9, RNF212B, RPGRIP1, SALL2, SDR39U1, SFTA3, SLC22A17, SLC25A21, SLC39A2, SLC7A8, SNX6, SSTR1, STXBP6, TEP1, TGM1, THTPA, TM9SF1, TMEM253, TMEM55B, TPPP2, TSSK4, ZFHX2, ZNF219
Module 71: ABHD17C, CTSE, KCNK3, OR2M3, OTOF, PAQR9, SETD6, TMEM231
Module 72: ABHD2, ACAN, AGBL1, ANKRD34C, ANPEP, AP3B2, AP3S2, ARPIN, CERS3, CHD2, CPEB1, FAM169B, FES, FSD2, GDPGP1, H2AFV, HAPLN3, HDDC3, HDGFRP3, HOMER2, IDH2, IGF1R, ISG20, KIF7, KLHL25, LARP6, LOXL1, LRRC28, LYSMD4, MEF2A, MESP2, MFGE8, NR2F2, PEX11A, PGPEP1L, PLIN1, RGMA, RHCG, SEMA4B, SEMA7A, SH2D7, SKOR1, SLC24A1, SLCO3A1, ST8SIA2, THAP10, TTC23, VIMP, WDR93, ZNF774
Module 73: ABHD5, GALNT11, HSPA1L, ITM2B, LY6G6F, MB21D1, MSH5
Module 74 (enriched for Rac protein signal transduction): ABI1, ACTR2, ACTR3, ARPC2, ARPC3, ARPC4, BRK1, C16orf62, CCDC53, CCDC93, COMMD10, COMMD2, COMMD3, COMMD4, COMMD5, COMMD6, COMMD7, COMMD8, COMMD9, DSCR3, FAM21C, ILK, KIAA0196, KIAA1033, LZIC, NCKAP1, RAB21, RAB7A, RAC1, VPS29, VPS33A, VPS35, WASF2
Module 75: ABI2, ACSF3, HMX1, KHDC1, MCHR2, SGK1, TBC1D1, ULBP1
Module 76 (enriched for collagen binding): ABI3BP, C7orf57, CPVL, INPP5J, ITGA10, OR5AK2, TRIM59
Module 77 (enriched for intermediate filament): ADAMTS1, ADAMTS5, ADARB1, APP, ATP5J, B3GALT5, BRWD1, BTG3, C21orf140, C21orf33, C21orf58, C21orf62, C21orf91, CBR1, CBR3, CBS, CHODL, CLDN14, CLDN17, CLDN8, CLIC6, COL18A1, COL6A2, CRYAA, CRYZL1, CSTB, CXADR, CYYR1, DIP2A, DNAJC28, DNMT3L, DOPEY2, DSCAM, DSCR3, DSCR4, ERG, ETS2, GABPA, GRIK1, HLCS, HSF2BP, HUNK, ICOSLG, IFNAR1, IFNAR2, IFNGR2, IGSF5, IL10RB, ITGB2, ITSN1, JAM2, KCNE1, KCNE2, KCNJ15, KCNJ6, KRTAP10-11, KRTAP10-12, KRTAP10-3, KRTAP10-4, KRTAP10-5, KRTAP10-6, KRTAP10-8, KRTAP10-9, KRTAP11-1, KRTAP12-1, KRTAP12-3, KRTAP12-4, KRTAP13-1, KRTAP13-2, KRTAP13-3, KRTAP13-4, KRTAP15-1, KRTAP19-1, KRTAP19-2, KRTAP19-3, KRTAP19-4, KRTAP19-5, KRTAP19-6, KRTAP19-7, KRTAP19-8, KRTAP20-1, KRTAP20-2, KRTAP20-3, KRTAP21-1, KRTAP21-2, KRTAP21-3, KRTAP22-1, KRTAP22-2, KRTAP23-1, KRTAP24-1, KRTAP26-1, KRTAP27-1, KRTAP6-1, KRTAP6-2, KRTAP8-1, LCA5L, LIPI, LTN1, MAP3K7CL, MORC3, MRAP, MX1, MX2, NCAM2, NDUFV3, NRIP1, OLIG1, OLIG2, PCBP3, PCP4, PDE9A, PDXK, PFKL, PIGP, PKNOX1, POFUT2, POTED, RBM11, RCAN1, RIPK4, RIPPLY3, RRP1B, RSPH1, RWDD2B, SAMSN1, SETD4, SH3BGR, SIK1, SIM2, SLC19A1, SLC37A1, SLC5A3, SMIM11, SON, SPATC1L, SYNJ1, TCP10L, TFF1, TFF2, TFF3, TIAM1, TMEM50B, TMPRSS15, TMPRSS2, TMPRSS3, TRAPPC10, TRPM2, TTC3, UBASH3A, UMODL1, USP16, USP25, ZBTB21
Module 78: ABLIM1, C5orf52, FBXW4, FMN1, KLF13, RCN2, TSPAN18, ZNF541
Module 79 (enriched for nervous system process): ABLIM2, ADD1, ADRA2C, APBB2, C4orf6, CC2D2A, CCDC149, CCKAR, CD38, CHRNA9, CLRN2, CNGA1, CORIN, CPLX1, CRIPAK, CRMP1, CTBP1, CWH43, DCAF16, DGKQ, DOK7, EVC2, FAM184B, FBXL5, FGFBP1, FGFBP2, FRYL, GABRB1, GABRG1, GRK4, HS3ST1, KCNIP4, KLHL5, LCORL, LDB2, LGI2, LRPAP1, MAN2B2, MFSD10, MFSD7, MRFAP1, MRFAP1L1, MXD4, MYL5, N4BP2, NAT8L, NWD2, PACRGL, PCDH7, POLN, PPARGC1A, PPP2R2C, QDPR, RAB28, S100P, SH3BP2, SH3TC1, SLC2A9, SLC34A2, SLIT2, SMIM14, SORCS2, STK32B, TBC1D19, TLR6, TMEM129, TMEM156, TMEM175, TNIP2, TRMT44, TXK, UVSSA, WDR19, WHSC1, ZAR1, ZBTB49, ZCCHC4, ZFYVE28, ZNF141
